Nicotine
Homo sapiens, Enrichr library LINCS L1000 Chem Pert Consensus Sigs

Set type: genes differentially expressed after treatment with a drug or compound
Resource: https://maayanlab.cloud/sigcom-lincs/#/Download

Up-regulated or higher (243):
DLST, MUC16, KIF15, UBE2C, ARL4C, CD74, CXCL10, FGFR3, SLC22A4, MTHFD1, FZD5, BLM, FAM13A, SPP1, MBTPS1, COG7, MYBL2, MMP12, SMARCA2, PLAU, RHOBTB1, ACP6, BPHL, WDR7, IDO1,
TARBP1, HIRIP3, OSBPL1A, ERAP2, JAG1, RNF167, PIP5K1B, NMB, ENC1, CHEK2, PTPRO, ANXA1, TIMM9, CXCL8, HSD11B2, MRTFB, AKR7A3, TAF15, FSCN1, SDC4, CYBB, SLC6A8, TUBB, MMP9, CKS1B,
PECR, NETO2, TRAF3IP2, ETV5, PAH, FNDC3B, GALNT3, HMBS, NEBL, FCGR3B, ZBTB38, PLOD2, KCNJ16, TBX2, TYMS, FRAT2, CXADR, SLC17A3, RNASEH2A, BAALC, ROBO1, ALDOA, VSNL1, AK4, PMVK,
CFI, MAN1C1, BBOX1, CFDP1, HLA-DRB1, CENPU, IL1R1, PCK1, HMGA1, ENO1, NELFE, GBP1, SPARCL1, LAGE3, GLDC, CDH1, IGF2BP3, PFKL, IGFBP5, NR2F1, GPM6B, FANCA, P4HA1, SPARC, TMEM158,
MECOM, QDPR, EHBP1, GJA1, CXCL2, PSMB9, SCD, FAR2, ERLIN2, CBR3, MAPK1, RFC2, CSRP2, UGP2, CHL1, NRGN, GSTZ1, GMDS, CARMIL1, FLOT1, AKR7A2, GFAP, HPF1, LRRC17, EPCAM,
CXCL1, CDC20, CASP7, CIAO3, PPOX, KIFC1, CDC42, APOE, LITAF, GATA2, ADAM9, EIF5A, PNKP, NPTX1, GINS1, SLC47A1, IMPDH2, MGAM, CAB39, AURKB, HNRNPL, SLC37A4, CCNB2, FABP7, PLPP3,
MCM5, BRD2, FGF1, ANXA11, NEDD9, GALC, BAX, FAM171A1, SOX9, EMX2, SNAP25, NUCKS1, PDE8B, ITGAV, CDKN2C, DCUN1D4, IVNS1ABP, MINPP1, IFRD2, BCR, MMD, CRYL1, ARID5B, PUF60, WWTR1,
HAT1, NFATC4, PITPNC1, GSTT2, RARRES1, CCND2, CLTC, CAMK2N1, PDGFC, ANPEP, HOXB7, RCBTB2, NME4, FOXG1, BOLA1, IDH2, HYAL2, STIMATE, BOP1, F3, PPARG, PCNA, GPX2, LCP2, PTX3,
SERPINI1, BCL2, PRG2, GRIA2, FBN2, GNAS, B4GALT5, ANO10, BBX, AOC1, CXCL3, CCNF, PTOV1, ALPL, SCRG1, MSLN, ASH2L, CTSS, RRS1, CLDN10, IL17RA, CALB1, MME, SUPV3L1, CTSO,
FAM107A, SNUPN, LMO4, HEY1, PRKD3, DACH1, LYN, CETN3, PSMB8, EDNRA, NPY, FABP5, PRTN3, PCSK1N, HELLS, EFNB2, IKZF1, PPP2R5E

Down-regulated or lower (244):
IFI27, PIM2, LY6D, MYH2, LSM8, CKM, CELF2, TTR, NFATC3, PLAAT3, SEL1L3, MZB1, POLG2, ISCU, ACTA1, DPT, DNTTIP2, SYBU, C2CD2, REEP1, COL14A1, BEX1, SVEP1, SLN, OGT,
SLC7A6, DLD, JCHAIN, HOXC6, SLC7A5, GLS, PPFIBP2, DOCK9, ADCY9, HAUS3, ACKR1, KDM6A, FHL2, COMP, MYOZ2, IRS1, NPY1R, ARMC9, TNNI1, LTB, CLIC3, CTSW, FHL1, MXRA5, SERPINF1,
EEF1A2, PRKCQ, AOPEP, SCGB1D2, PPL, CHORDC1, MYBPC2, KRT13, AMDHD2, SLC30A1, COL16A1, DUSP5, MLPH, EMP2, ACTC1, SCGB2A2, DUSP10, HSD17B2, PRPF4, NUPR1, PAPSS2, NKX2-1, APOD, CD27, ASNS,
DUSP14, HPGD, MAGED1, APOA1, TTC39A, LAMA2, PBX3, DDX21, KLHL41, CITED2, MYL2, RNF103, CILP, HERPUD1, MYOT, SPON1, ACAD8, PEG10, WNK1, SCGB2A1, CKMT2, SPON2, PRKCH, GOLGA8A, ISCA1,
DNM1L, EGR3, C4BPA, CHAC1, RBP1, SPINK1, TRIM22, CCN1, CHRDL1, HSPB8, FABP4, GABRP, MYBPC1, SGCE, FBLN2, KRT18, HSD17B6, SLC25A46, SLCO2A1, ABCC4, SLC38A1, NR2C1, TTN, DNAJA3, ITM2A,
RBM26, RGS16, ASS1, MCAM, ENAH, ELOVL4, SMPX, MGP, FBLN1, EPHA3, MAP3K9, ZBTB18, SSBP2, STAT6, JMJD6, TOB1, COX7A1, GABRE, TIGAR, APLP2, KLC1, RARRES2, HSPB3, ZDHHC11, PEX11A,
MXRA7, CUX1, DCN, CCL19, TNFRSF21, ISG15, PTCH1, PLAC8, POU2AF1, MYH3, PPP4R3A, ARL4A, CSRP3, CFD, AEBP1, PAWR, TARP, MRPS30, PSG5, TFF1, KPNB1, SCUBE2, COL4A5, KRT14, KLF2,
HSPA1A, LY6E, LGALS3BP, CNOT8, CDK7, PDLIM3, MFAP4, SESN1, NAT1, NR4A1, HSPA4L, SCPEP1, TRAM1, AMOTL2, LDB3, CALD1, RTN2, SRC, SLC19A2, TNS1, MUC5B, CRYAB, ZFPM2, MAOA, CCDC69,
SSPN, TSPYL5, THBS4, PDCD4, OLFML3, AZGP1, DAAM2, TNNC2, MYL1, MED21, NXN, PDLIM5, CAV1, VAMP1, FNBP1, PRKAR2B, IGFBP6, PILRB, TNNI2, LEF1, DKK1, NNMT, S100A14, S100A4, CASQ2,
GSPT2, HSPB7, SERTAD2, BST2, PLSCR3, MALL, CRIP1, PTGIS, DES, BTG2, ARHGAP29, RFTN1, STK26, CRABP2, TSPYL2, TNNC1, MYO1B, PLA1A, SLC16A6
